Set: Adagrasib_SNU-1
Species: Homo sapiens
Database: Harmonizome dataset Tahoe Therapeutics Tahoe 100M Perturbation Atlas
Description: Adagrasib perturbation in SNU-1 cell line (Tahoe Therapeutics)
Set type: drug perturbation
Association: gene-drug perturbation associations by differential expression of gene following drug perturbation
Measurement: gene expression by RNA-seq

Increased expression (100):
- HSP90B1 (heat shock protein 90 beta family member 1)
- TMSB4X (thymosin beta 4 X-linked)
- AHNAK (AHNAK nucleoprotein)
- HSP90AB1 (heat shock protein 90 alpha family class B member 1)
- PTMA (prothymosin alpha)
- PDE4B (phosphodiesterase 4B)
- HSPA5 (heat shock protein family A (Hsp70) member 5)
- CRIM1 (cysteine rich transmembrane BMP regulator 1)
- ZEB1 (zinc finger E-box binding homeobox 1)
- TPT1 (tumor protein, translationally-controlled 1)
- RPL4 (ribosomal protein L4)
- KDM3A (lysine demethylase 3A)
- HSPA8 (heat shock protein family A (Hsp70) member 8)
- EEF1A1 (eukaryotic translation elongation factor 1 alpha 1)
- RPL3 (ribosomal protein L3)
- NPM1 (nucleophosmin 1)
- PPP1R15A (protein phosphatase 1 regulatory subunit 15A)
- EVI5 (ecotropic viral integration site 5)
- SET (SET nuclear proto-oncogene)
- RPS3 (ribosomal protein S3)
- MKI67 (marker of proliferation Ki-67)
- HNRNPU (heterogeneous nuclear ribonucleoprotein U)
- GNPDA1 (glucosamine-6-phosphate deaminase 1)
- SSBP2 (single stranded DNA binding protein 2)
- ERO1A (endoplasmic reticulum oxidoreductase 1 alpha)
- HDGF (heparin binding growth factor)
- TXNIP (thioredoxin interacting protein)
- RPL26 (ribosomal protein L26)
- EEF2 (eukaryotic translation elongation factor 2)
- UBC (ubiquitin C)
- NAP1L1 (nucleosome assembly protein 1 like 1)
- ANXA1 (annexin A1)
- HNRNPA2B1 (heterogeneous nuclear ribonucleoprotein A2/B1)
- PGK1 (phosphoglycerate kinase 1)
- RPL37A (ribosomal protein L37a)
- RPS12 (ribosomal protein S12)
- EZR (ezrin)
- UBR5 (ubiquitin protein ligase E3 component n-recognin 5)
- RPS4Y1 (ribosomal protein S4 Y-linked 1)
- MYL6 (myosin light chain 6)
- CSDE1 (cold shock domain containing E1)
- WSB1 (WD repeat and SOCS box containing 1)
- PPP3CA (protein phosphatase 3 catalytic subunit alpha)
- YWHAE (tyrosine 3-monooxygenase/tryptophan 5-monooxygenase activation protein epsilon)
- CANX (calnexin)
- DYRK1A (dual specificity tyrosine phosphorylation regulated kinase 1A)
- KMT2E (lysine methyltransferase 2E (inactive))
- NCKAP1 (NCK associated protein 1)
- FAT1 (FAT atypical cadherin 1)
- NAMPT (nicotinamide phosphoribosyltransferase)
- ZFC3H1 (zinc finger C3H1-type containing)
- TGFBR3 (transforming growth factor beta receptor 3)
- CAMTA1 (calmodulin binding transcription activator 1)
- OGA (O-GlcNAcase)
- BNIP3L (BCL2 interacting protein 3 like)
- CALR (calreticulin)
- TRA2A (transformer 2 alpha homolog)
- ARL6IP1 (ARL6 interacting reticulophagy regulator 1)
- ENO2 (enolase 2)
- CALM2 (calmodulin 2)
- CNOT6L (CCR4-NOT transcription complex subunit 6 like)
- QKI (QKI, KH domain containing RNA binding)
- HNRNPA3 (heterogeneous nuclear ribonucleoprotein A3)
- MACF1 (microtubule actin crosslinking factor 1)
- RPL7A (ribosomal protein L7a)
- SPTAN1 (spectrin alpha, non-erythrocytic 1)
- EPS8 (EGFR pathway substrate 8, signaling adaptor)
- RPS27A (ribosomal protein S27a)
- RPL14 (ribosomal protein L14)
- CASC3 (CASC3 exon junction complex subunit)
- DNAJC5 (DnaJ heat shock protein family (Hsp40) member C5)
- PTPRF (protein tyrosine phosphatase receptor type F)
- ECT2 (epithelial cell transforming 2)
- CDC73 (cell division cycle 73)
- MARCHF6 (membrane associated ring-CH-type finger 6)
- MDM2 (MDM2 proto-oncogene)
- DSCAM (DS cell adhesion molecule)
- DIAPH3 (diaphanous related formin 3)
- TPM3 (tropomyosin 3)
- RBM39 (RNA binding motif protein 39)
- RRBP1 (ribosome binding protein 1)
- TOP2B (DNA topoisomerase II beta)
- CEP250 (centrosomal protein 250)
- DYNC1H1 (dynein cytoplasmic 1 heavy chain 1)
- HELZ (helicase with zinc finger)
- CACNB4 (calcium voltage-gated channel auxiliary subunit beta 4)
- TM4SF1 (transmembrane 4 L six family member 1)
- NAV2 (neuron navigator 2)
- HNRNPR (heterogeneous nuclear ribonucleoprotein R)
- ESYT2 (extended synaptotagmin 2)
- ANKRD36 (ankyrin repeat domain 36)
- SYNCRIP (synaptotagmin binding cytoplasmic RNA interacting protein)
- GPBP1 (GC-rich promoter binding protein 1)
- LDHA (lactate dehydrogenase A)
- PDIA6 (protein disulfide isomerase family A member 6)
- USP9X (ubiquitin specific peptidase 9 X-linked)
- CENPF (centromere protein F)
- SAMD4A (sterile alpha motif domain containing 4A)
- TMF1 (TATA element modulatory factor 1)
- YEATS2 (YEATS domain containing 2)

Decreased expression (100):
PDE4D, GAPDH, RPL35A, EGFR, TXNRD1, CITED2, IMMP2L, ACTG1, PABPC1, POTEF, RPS6, PKM, CCND1, S100A6, ZMYND8, ZBTB20, SERPINB1, RTN4, PHLDA1, PFN1, MINDY2, RPS19, SHC1, RPLP0, ARL4C,
PTPRG, DOCK3, NFAT5, LOC112694756, DUSP4, SPRY4, HMGA1, RPL34, JMJD1C, NFE2L2, MTHFD1L, FOXP1, PRDX2, ALDH1A2, SMYD3, EIF4G3, GCNT1, RPLP1, CD55, TMSB10, ENOX1, S100A4, GSE1, GPHN, ATP9B,
OSMR, METTL15, ASAP1, TTC28, DGKH, GARS1, CPED1, PPP1R9A, B3GALT1, PYGB, S100A11, ZNF438, GLI3, CYB5B, STAT1, IFITM3, SLC7A1, BCAS3, ARB2A, BRAF, KLF3, EXOC6B, B2M, DPYD, EIF2AK2,
ADNP, NBEA, ARHGAP25, TEAD1, SPIDR, GCLM, PARD3B, ASNS, RPS23, NBEAL1, PHF14, RABGAP1L, S100A9, EIF2S2, FLNB, ATP1B3, RPS20, KPNB1, COMMD10, ZNFX1, TTC17, RPS5, CRPPA, RPL27A, RAB7A
